Gene list: Sotrastaurin
Species: Homo sapiens
Database: Enrichr library LINCS L1000 Chem Pert Consensus Sigs
Set type: genes differentially expressed after treatment with a drug or compound
Resource: https://maayanlab.cloud/sigcom-lincs/#/Download

Up-regulated or higher (248):
KLF9, TMEM45A, WSB2, ANPEP, BANF1, NDUFS7, AKR1B10, TNFRSF12A, SDC2, HBB, CDC42, SET, SRPRB, ZFP36L1, PERP, DENND2D, DUSP22, SLC5A6, IFITM3, AP1S2, DCK, CDS1, CFLAR, ID1, DHRS3,
PSMD8, ERG28, STOM, RHOB, TMEM147, MUC5AC, SLC3A1, LY96, CYCS, SYNC, ABCE1, PDP1, CD19, IMPA2, RPS5, FASN, HIGD2A, RNASE1, DAZAP1, CRIP1, PEA15, LGALS2, TRIM29, PTPRCAP, DAPK1,
POLR2I, KRT5, PRMT1, GPNMB, AP1S1, GPX4, ODC1, ARPP19, TRIM16, AK1, BCL2A1, CNN2, GATM, PMM2, YIPF5, COBLL1, KRT16, RNF167, COL6A2, RAD23B, SIK1, GSTP1, SLC16A1, S100P, LTF,
CAPNS1, TLE5, FCMR, EMP3, BMP2, AGPAT2, CD52, DES, TMEM38B, DBI, PFKP, MAT2B, S100A9, SUMO3, CSK, FXYD5, ACP5, SRC, ZNF423, ALDH3A1, SPRR1B, PAX5, ICAM3, PPARG, FGFBP1,
FAIM, TBC1D9, KRT14, CD79A, CCL20, HMG20B, JUNB, KRT17, NUPR1, NOP16, CPA3, YTHDF1, F2RL1, S100A2, STEAP1, GOLIM4, GPX1, CA9, KLF2, TNFAIP8, PLA2G2A, FXYD3, LYZ, BIN1, KRT6A,
SLC19A1, SLCO4A1, IL1RN, ADCY3, TLR4, PGGHG, TPM4, NKX3-1, TSPO, AQP3, AKAP12, CDC42SE1, IFI30, PKIG, FAM171A1, PTPN6, PLTP, LTB, S100A7, SH3TC1, BLNK, IGFBP6, SLC38A1, PFN2, SPRY2,
KRT10, KCNJ15, FGFR3, EPB41L4B, ALDH1A1, NDUFC1, HLA-DMB, UGT2A3, AMDHD2, FPGS, EREG, KRT6B, CEBPG, ANXA3, SLC7A11, SCD, ALDH3A2, EBP, DDA1, ATP5F1D, SPRR3, ENG, POU2AF1, TMEM165, MYLK,
SPP1, NQO1, SLC1A4, SPRR1A, PFKL, QDPR, TNFAIP2, KDELR3, IFRD2, HMGCS2, ACE2, GPI, INSIG1, PDGFA, FOXF1, MICALL1, PLBD1, FHL1, CSTA, CRIP2, BSG, HLA-DRA, MRTO4, ID3, MYC,
TPSAB1, SLC2A6, DUSP2, REEP5, MLLT11, ODAM, CHEK2, ACACA, CSNK1A1, RAC2, TAGLN2, MRPS12, SGCB, CDK2AP1, SEL1L3, TMEM47, MAP7, PXMP2, SRM, ATF3, TCL1A, R3HDM4, FTSJ1, HACD1, ITGA6,
LOX, DUSP1, CSTB, SLC6A8, ANAPC13, SMAGP, NFKB1, PSCA, CTSS, TGFB1, KLF4, SDC1, F3, AK4, MAFB, ADIRF, S100A8, ATP6V1G1, GUCY1A1, PYCR1, ALDH3B2, FUCA1, SFN

Down-regulated or lower (244):
TAOK3, DNAJC12, SLC30A1, ARMCX2, CCN2, DNAJC6, PCSK5, PPBP, PLK2, BACH2, LGALS3, RAPGEF2, PDCD4, SCPEP1, COL14A1, TMEM176B, HEY2, NID2, TUBB2B, IGF1, OLFM1, PCDH9, MICAL2, ZNF516, OLFML3,
VAMP1, PPM1D, PHIP, GREB1, COBL, CFH, GOLGB1, ENPP1, EDN3, ST8SIA1, ATP1B2, FGL1, CCP110, ZNF331, XYLT1, NPTX2, CP, RANBP9, HERC1, LXN, BCHE, MPDZ, ST3GAL6, COL2A1, SLC24A3,
PRP4K, LGALS3BP, GOLGA8A, CDH1, FAM168A, STC1, MT1X, COL10A1, SCGB2A2, ADCY1, FGG, TMEM255A, THBS2, ASS1, TAX1BP1, HSP90B1, COL11A1, TCTA, GALC, KIF3A, TIAM1, NVL, RTN2, THBS1, SCG3,
ANGPT2, COL15A1, AKAP9, SOX10, TENT5A, SCGB2A1, PCSK1, SFRP4, ST6GALNAC5, ADGRL4, HAL, LEF1, ESR1, BRD8, ACAA1, ASRGL1, GAB2, PIP5K1B, BEX1, IRS2, ROBO1, POSTN, TFF3, BMP7, ARHGAP29,
SORL1, HSPA6, KRT8, ISLR, PODXL, TARBP1, ABAT, CALCA, ETV5, HIPK1, NBR1, CNOT4, PEG10, LAMA4, ADGRG2, PAPSS2, MYB, IL1RAP, EPCAM, MYH10, VEGFA, BPTF, MATN2, AHR, DLK1,
PCP4, KLHDC10, ASCL1, CCN1, DAAM1, PNMA8A, BCAM, DOCK9, CCNG2, CD55, IGFBP5, CAPRIN2, NR2C1, SNAP25, MAP4K5, IFI27, MMP11, TNFSF10, CEACAM1, MAOB, WDR19, SALL2, PHF3, SUCO, CDH17,
WDR59, HSD17B11, RHOBTB3, PPOX, PRKAR2B, IGFBP1, NCAM1, AFF1, FGB, KLK6, SERPINA5, SATB2, IL17RB, APOD, ARG2, NOTCH2NLA, POLG2, SERPINF1, TST, SEMA5A, FOXO4, RUFY2, FAM8A1, FUT1, SCGB1D2,
CANT1, NRCAM, DEGS1, CEACAM5, MED13, WWOX, CCDC47, ZC3HAV1, ACADVL, MNAT1, PTN, DSP, GOLGA8H, NELL2, DNAJB4, CDK19, MPPED2, CTR9, ELOVL2, MXRA5, EPYC, REV3L, NPIPB3, NEFH, SMARCC2,
GNE, PHLDA1, CREG1, RSRP1, OPN3, HEPH, ALG13, DHX40, SERPINA3, ADGRF5, VCAN, KRT23, RTCA, APLP2, OXTR, MTUS1, PNN, RGCC, SNX1, CDKN2C, RET, INSR, PID1, PADI2, IFIT1,
LRRN3, TBK1, CST1, CADM1, KLHDC2, MYBL1, NEDD9, PTBP2, NCALD, FGA, TFAP2C, COL5A2, INHBB, BPHL, IER5, STAG2, HOXD1, TFPI2, CD200
